Organism: Homo sapiens
Source: Harmonizome dataset Tahoe Therapeutics Tahoe 100M Perturbation Atlas
Set type: drug perturbation
Association: gene-drug perturbation associations by differential expression of gene following drug perturbation
Measurement: gene expression by RNA-seq

Increased expression (100):
HSP90B1, GAPDH, FNDC3B, ZSWIM6, AKAP12, SVIL, ERRFI1, PALM2AKAP2, DST, INTS6, HIVEP2, FMNL2, PLOD2, MAP4K4, PTK2, TPT1, ABTB2, ANGPTL4, CD44, AHNAK, YWHAZ, MACF1, UACA, BIRC3, RIGI,
ITGA2, CAPRIN2, HSP90AA1, HMGA2, SERPINE2, SH3KBP1, KTN1, SMAD3, SQSTM1, EXT1, UBE2E2, IFIT2, EMP1, S100A10, B2M, N4BP2L2, P4HA1, SPOCK1, IL6ST, PRSS23, SLC38A2, APLP2, KCNMA1, LRRFIP1, RPS12,
SET, CD55, DSCAM, ANXA1, PPFIBP1, GPC5, NUFIP2, HERC4, HNRNPA2B1, BMPR2, GLS2, SKIL, CRIM1, RIOK3, PMEPA1, NPM1, ZC3HAV1, RPS17, GOLGB1, ENO1, WNK1, PNRC1, HNRNPC, ZNF638, MSN,
PRELID2, EGFR, PRR16, TANC2, AEBP2, PLEK2, RAI14, POTEF, CDK6, CLDN1, KLF6, MTHFD1L, DLGAP4, AFF1, FNDC3A, ABL2, SETD5, MMP10, SPTAN1, IRAK2, TJP1, IFIT3, PTPRK, MED13, C6orf62

Decreased expression (100):
- IGFBP3 (insulin like growth factor binding protein 3)
- TMSB10 (thymosin beta 10)
- ANLN (anillin, actin binding protein)
- DIAPH3 (diaphanous related formin 3)
- SEMA3A (semaphorin 3A)
- PHLDB2 (pleckstrin homology like domain family B member 2)
- AP3B1 (adaptor related protein complex 3 subunit beta 1)
- SGO2 (shugoshin 2)
- DNER (delta/notch like EGF repeat containing)
- TAF1D (TATA-box binding protein associated factor, RNA polymerase I subunit D)
- ABL1 (ABL proto-oncogene 1, non-receptor tyrosine kinase)
- PTMA (prothymosin alpha)
- MIS18BP1 (MIS18 binding protein 1)
- BRCA2 (BRCA2 DNA repair associated)
- MAPKAP1 (MAPK associated protein 1)
- LCORL (ligand dependent nuclear receptor corepressor like)
- APOLD1 (apolipoprotein L domain containing 1)
- TPX2 (TPX2 microtubule nucleation factor)
- NSD2 (nuclear receptor binding SET domain protein 2)
- BRAF (B-Raf proto-oncogene, serine/threonine kinase)
- MKI67 (marker of proliferation Ki-67)
- HILPDA (hypoxia inducible lipid droplet associated)
- GPC6 (glypican 6)
- KIAA1328 (KIAA1328)
- CANX (calnexin)
- TRIO (trio Rho guanine nucleotide exchange factor)
- FBXL17 (F-box and leucine rich repeat protein 17)
- ADGRG6 (adhesion G protein-coupled receptor G6)
- DLG1 (discs large MAGUK scaffold protein 1)
- ETV6 (ETS variant transcription factor 6)
- SPTBN1 (spectrin beta, non-erythrocytic 1)
- PRR11 (proline rich 11)
- CKAP5 (cytoskeleton associated protein 5)
- ATG7 (autophagy related 7)
- NCAPD2 (non-SMC condensin I complex subunit D2)
- TUBB (tubulin beta class I)
- RABGAP1 (RAB GTPase activating protein 1)
- TOP2A (DNA topoisomerase II alpha)
- IGF2 (insulin like growth factor 2)
- HJURP (Holliday junction recognition protein)
- AKAP13 (A-kinase anchoring protein 13)
- BABAM2 (BRISC and BRCA1 A complex member 2)
- ATXN2L (ataxin 2 like)
- GPR107 (G protein-coupled receptor 107)
- TGFBR2 (transforming growth factor beta receptor 2)
- PRC1 (protein regulator of cytokinesis 1)
- ECT2 (epithelial cell transforming 2)
- EFNA5 (ephrin A5)
- ARL6IP1 (ARL6 interacting reticulophagy regulator 1)
- ANKRD28 (ankyrin repeat domain 28)
- FAF2 (Fas associated factor family member 2)
- MARCHF6 (membrane associated ring-CH-type finger 6)
- IBTK (inhibitor of Bruton tyrosine kinase)
- ARHGAP35 (Rho GTPase activating protein 35)
- RIN2 (Ras and Rab interactor 2)
- NCOR1 (nuclear receptor corepressor 1)
- TTK (TTK protein kinase)
- FBXL7 (F-box and leucine rich repeat protein 7)
- TBC1D5 (TBC1 domain family member 5)
- CENPF (centromere protein F)
- BAZ2A (bromodomain adjacent to zinc finger domain 2A)
- PHF3 (PHD finger protein 3)
- BASP1 (brain abundant membrane attached signal protein 1)
- SMC4 (structural maintenance of chromosomes 4)
- PTTG1IP (PTTG1 interacting protein)
- CDK12 (cyclin dependent kinase 12)
- SEMA4B (semaphorin 4B)
- UGGT2 (UDP-glucose glycoprotein glucosyltransferase 2)
- ATN1 (atrophin 1)
- RPLP0 (ribosomal protein lateral stalk subunit P0)
- RBM39 (RNA binding motif protein 39)
- NUCKS1 (nuclear casein kinase and cyclin dependent kinase substrate 1)
- DERA (deoxyribose-phosphate aldolase)
- SYCP2 (synaptonemal complex protein 2)
- GAS2L3 (growth arrest specific 2 like 3)
- SEC23B (SEC23 homolog B, COPII component)
- VIM (vimentin)
- AKAP10 (A-kinase anchoring protein 10)
- VEZT (vezatin, adherens junctions transmembrane protein)
- MTCL2 (microtubule crosslinking factor 2)
- BUB1 (BUB1 mitotic checkpoint serine/threonine kinase)
- TTLL10 (tubulin tyrosine ligase like 10)
- DLGAP5 (DLG associated protein 5)
- ARHGEF12 (Rho guanine nucleotide exchange factor 12)
- DPYD (dihydropyrimidine dehydrogenase)
- CELF1 (CUGBP Elav-like family member 1)
- ADAR (adenosine deaminase RNA specific)
- SMC5 (structural maintenance of chromosomes 5)
- TFDP2 (transcription factor Dp-2)
- BUB1B (BUB1 mitotic checkpoint serine/threonine kinase B)
- CLIC1 (CLIC family member 1)
- IFT74 (intraflagellar transport 74)
- TBCK (TBC1 domain containing kinase)
- HSPA5 (heat shock protein family A (Hsp70) member 5)
- ZMYND8 (zinc finger MYND-type containing 8)
- R3HDM1 (R3H domain containing 1)
- VPS41 (VPS41 subunit of HOPS complex)
- SMG1 (SMG1 nonsense mediated mRNA decay associated PI3K related kinase)
- FANCI (FA complementation group I)
- MAP2K5 (mitogen-activated protein kinase kinase 5)

Set: MK-8353_SW 1271
MK-8353 perturbation in SW 1271 cell line (Tahoe Therapeutics)
